Gene set: Genes Up-Regulated In Expression In 4 Wk WT Mice Vs 4 Wk HSALR Myotonic Dystrophy Mice GSE60487
Species: Mus musculus
Database: Enrichr library HDSigDB Mouse 2021
Study: GSE60487
Set type: gene signatures collected for Huntington's disease research
Resource: https://www.hdinhd.org/

Genes (212):
Agl, Rpl13, Luc7l3, Rnpc3, Eif5b, Snrnp48, Vamp5, Ngfr, Amotl2, Cyfip2, Ncmap, Plcd4, Nudt6, Mcm7, Spcs2, Slc43a3, Tpm3, Zdhhc17, Zfand5, Actn4, Fndc5, Il33, Nog, Tnni1, Rxfp1,
Chac1, Bcl6, Psmb6, Dab2ip, Cdk11b, Rps13, Wbp1l, Ppp1r3c, Pik3ca, C2cd2, Tm6sf1, Trdn, Phip, Pcp4l1, Sytl2, Mrln, Mcfd2, Mrpl23, Tmem109, Pnisr, Npr2, Idh2, Hsp90aa1, Timp3, Inmt,
Actc1, Txnip, Zfhx3, Ankhd1, Sec62, Sorbs2, Ube3a, Vamp1, Lcn2, Flrt3, Fam133b, Clec2f, Mapt, Amd1, Cdh4, Atp2a2, Greb1, Pappa, Scara5, Nexn, Grem2, Pde4a, Zbtb16, Ddx20, Ciita,
Sult1a1, Otog, Rp9, Ube2r2, Ftsj3, Slco2b1, Glul, Tcea3, Cntfr, Lgals3bp, Upf2, Gpr146, Fkbp5, Galnt15, Socs2, Tiparp, Speg, Clip1, Sox6, Ankrd23, Anapc13, Strit1, Lrtm1, Rbm24, Plac8,
Dnajc1, Psmb7, Mmd2, Sec24a, Dpep1, Mstn, Pdlim1, Nnat, Kazald1, Il12rb2, Chd7, Pla2g7, Usp2, Fabp3, Plpp3, Adcy5, Abca1, Cdk15, Mlxipl, Klf15, Ccar1, Kcnab1, Ubap2l, Chp1, Pdap1,
Ifit1bl1, Plin5, Stxbp4, Pla2g2d, Ogn, Mrpl43, Aff3, Pknox2, Cib2, Rsbn1l, Kmt5a, Dlk1, Cpne8, Syn3, Cntn1, Usp18, Mal, Dbp, Myh2, Atp2a1, Kcnma1, Rskr, Tek, Plin4, Pdlim7,
Egflam, Pkp4, Med13l, Cdc14a, Gnl2, Gpcpd1, Pim1, Bzw2, Tenm3, Omd, Procr, Abra, Ccdc146, Bmp7, Ank1, Myoz2, Snhg20, Mss51, Slc25a25, Gpt2, Gpatch8, Trank1, Thbs1, Nrip1, Gpx3,
Pi16, Mbp, Myh6, Eif3e, Strbp, Ndufa8, Rad9b, Naa15, Cdkn1c, Angptl7, Calm1, Reln, Pon1, Ighm, Rbfox1, Stc2, Cavin4, Pfkfb3, Cd163, Tnnc1, Ercc5, Plekhb1, Map2k2, Ntng1, Rxrg,
Klf13, Foxo1, Ppp1r12a, Igfbp4, Tshz2, Lyve1, Spon1, Ccdc3, Hk2, Cog8, Smox, Larp1
